# CRCGN017_MCF10A.WT.HP_24H:E11

Organism: Homo sapiens
Source: Harmonizome dataset Carcinogenome Chemical Perturbation Carcinogenicity Signatures
Set type: small molecule perturbation
Association: gene-small molecule perturbation associations by differential expression of gene following small molecule perturbation
Measurement: gene expression by L1000 assay

endosulfan 33.66 um perturbation at 24 h in MCF10A.WT.HP (Carcinogenome)

Increased expression (103):
WIF1, MAP7, PTGS2, AXIN1, NR3C1, MYLK, STX1A, STIMATE, ID2, KDM5A, SH2D2A, FHL2, COL4A1, VAV3, PYGL, EGR1, EIF4H, KCTD5, COL4A2, CENPE, HDGFL3, ANO10, SLC25A13, TPD52L2, NRIP1,
NFKB1, ACAA1, MICALL1, FOSL1, PNKP, VEGFC, NUCB2, PHKA1, KIF1B, ASXL1, AKT1, SERPINE2, DUSP2, DVL1, ATL2, LIF, TIAM1, UNC13D, PEAK1, B4GALT3, ADRB2, PLCD1, KIF13B, SRC, CYFIP1,
ITGB5, LTN1, UBE3C, FNDC3B, CRTAM, NUP133, HMGA2, KCNS1, PPT2, SERPINE1, KCNMB1, MED24, CASC3, TXNDC5, ACTG2, FAF1, NUP205, SYNM, SIRPG, MAP3K19, MYC, SLC1A3, MSRA, LAMC1, PADI1,
ALX1, SYNGAP1, EGR3, CD34, RAB27A, TICAM1, IL5, ITGA5, GPATCH8, CLTC, LMO1, NBAS, UBE2L3, CHIC2, LTF, PRAME, TYR, MAP4K4, HAS2, ACOT9, BTBD3, LAIR2, IL2RB, PLAGL2, EEF2,
IER3, SLC27A3, TGM5

Decreased expression (163):
DCK GDF15 CRK TKT CDKN1B ATP6V0B DNTTIP2 SGK1 FAIM PSMB10 ADI1 MRPL49 MSN TRNAU1AP MSMO1 HMG20B CDPF1 BID CGRRF1 EXOSC4 NKAPD1 SLC50A1 BSCL2 NSDHL TIMM10
PRR15L HMGCR IMPACT CIRBP MRPL11 NLGN4X ELMO3 SLC35A1 SMNDC1 CIAPIN1 MTFR1 HSD17B7 UNKL ARL2BP LSM5 BBS10 ZNF268 SYBU GGPS1 LYPD1 MYNN RBM34 S100A8 GP9 MAP9
NT5DC2 L1TD1 NDUFA7 SMARCD3 CHMP4B RNF44 SCGB1D1 NMRK1 TTC12 ZNF165 ELOVL6 BLOC1S1 HIKESHI LY6E HSD17B14 TMEM184C MRPL34 NPTX2 CD320 MARCHF2 DNAJC15 UBE2V2 SERINC5 LDHD ELAC2
EEF1A2 DNAJB1 FAM13B ECH1 TRMT112 SERF1A DCAF11 ZBTB16 RCOR3 PARD6A RNASE12 GPR137B ASS1 ADIRF BAD PF4 CAPN1 DCAF10 TUSC2 EMC9 RPN1 ATP6V1H SNCG ANKRD49 RAB3A
SURF2 RIPOR2 ABHD4 SOAT2 MAGED2 WASHC4 PRRG2 NAP1L3 WDR73 CYCS IARS2 PPCS HADH PNPLA4 RNF25 RWDD2A NUDT4 AZIN1 RARS1 LEFTY1 MSLN TSNAX SLC8B1 CLDN5 ARL17B
VSIG10 WBP1L INTS8 PMM2 ZNF14 METTL18 SCCPDH LIAS ERI2 OXLD1 TRIM68 GID8 PSME1 CRISPLD2 VPS51 CLDN7 SYNJ2BP HTR2B H2AC6 MED7 PIK3R2 RNF170 NDUFB7 COPS5 CAVIN2
SPATA7 POU5F1 STAB1 REG1B TOB1 SLC35A5 INPP5K CCDC51 TSC22D3 FBXO21 GMPR2 FHL5 PRODH
